# Norcitalopram

Organism: Homo sapiens
Source: Enrichr library LINCS L1000 Chem Pert Consensus Sigs
Set type: genes differentially expressed after treatment with a drug or compound
Resource: https://maayanlab.cloud/sigcom-lincs/#/Download

Up-regulated or higher (245):
ABCC1, ACADM, ACTA2, ADAMTS1, AEBP1, AGTR1, AKAP12, ALCAM, ALDH1A3, ALG5, ALOX5, ANXA6, ARHGAP29, ARPP19, ASCL1, ASPN, AZGP1, BCKDK, BCL11A, BPHL, BTG2, C7, CADPS2, CALD1, CALM3,
CALR, CAND1, CANX, CARHSP1, CCL18, CCL2, CCL20, CCN2, CD163, CD36, CDC25B, CDK14, CEMIP2, CEP68, CFD, CHN1, CHPT1, CHST15, CHSY1, CIAO3, CITED2, CLEC11A, COL10A1, COL11A1, COL15A1,
COX7A1, CPE, CST1, CST3, CTNND1, CTSK, CYP26A1, CYREN, DAP, DCUN1D1, DIPK1A, DLD, DMTF1, DNAJA3, DNM1L, DSC2, DSG2, DSP, EAF2, EEF1A2, EIF5A, EMILIN1, ENSA, EPCAM, EPPK1,
ERBB4, EXOSC4, F13A1, F5, FABP4, FADS2, FAM13A, FBXO28, FCGR2B, FRY, FSCN1, FST, FUBP1, FXYD2, GHR, GLA, GMDS, GPRC5B, GPRC5C, GPX1, GRAMD2B, GRB7, GREM1, GUCY1A1, HACD3,
HBB, HIGD2A, HLA-DMB, HLA-DOB, HLA-DQA1, HOXC6, ICAM2, IDH2, IGFBP5, IQCK, IRF6, IRS2, ISLR, ITGA6, JCHAIN, KIAA0930, KIT, KLHDC3, KLHL9, KLK3, KNOP1, KRT17, KRT7, LAMB3, LAMC2,
LMO4, LPAR6, LPP, LUM, LYVE1, LYZ, MACF1, MAF, MAFB, MARF1, MCCC1, MCOLN1, MFAP5, MGP, MMP1, MMP12, MMP13, MMP7, MS4A4A, MSMB, MTUS1, MYBPC1, MYO1D, NBL1, NCF2,
NDRG1, NDRG2, NFIB, NME4, NQO2, NUP85, OAS3, OAZ3, OPN3, PCTP, PDE2A, PDE4B, PERP, PIGP, PILRB, PIP, PLAU, PLN, PLPP1, PMM2, POLR1C, PRELP, PRKACB, PTGER3, PTRH2,
PYCARD, RAB11FIP3, RAD51AP1, RARRES2, RELN, RFC5, RFNG, RGCC, RNASE2, RNF144A, RNF167, RPL10, RRM2, RRS1, RSL1D1, RUVBL1, SCRG1, SEMA3C, SERPINB5, SERPINF1, SFRP1, SHC1, SINHCAF, SIRPA, SLC25A1,
SLC31A2, SLC35E2B, SLC7A8, SLCO4A1, SMARCD2, SMCO4, SMTN, SOCS1, SOD2, SPHK1, SRSF1, STAB1, STAR, STX7, SULF1, SYNM, TACSTD2, TAGLN, TBC1D4, TBC1D9, TBPL1, TCFL5, TCIM, TCN1, TFF1,
TGFBR2, THBD, THY1, TIA1, TIMM9, TIMP2, TIMP3, TMED3, TMEM204, TMT1A, TOR1A, TOX3, TPM4, TREM1, TSPYL5, UBE2E1, UQCRC2, USP7, VAT1, ZHX2

Down-regulated or lower (248):
ABCA8, ABCG2, ACSL5, ADORA2B, AFP, AK1, AKAP7, ALAS2, ALB, ANK3, ANKRD11, ANPEP, ANXA5, APOA1, APOB, APOH, AQP3, ARL4C, ARPC1B, ATP5F1E, ATP5MG, ATP6V1D, ATP8A1, ATP9A, BACE2,
BASP1, BBOF1, BDKRB1, BEX1, BHLHE41, BIN1, BLVRB, BMP7, BRD2, BRD4, CAPG, CAST, CCL4, CD3D, CD8A, CDC20, CDH2, CDK1, CEACAM5, CEACAM7, CEBPA, CHAC1, CHI3L1, CHRNA1, CLCA4,
CLIC3, CLIC5, COL18A1, COL2A1, COMMD8, COTL1, CPM, CRISP3, CRNN, CXADR, CYP4B1, DACH1, DHCR24, DHRS11, DIRAS3, DKK1, DLK1, DYNLT3, E2F2, EDN1, EDN3, EGR2, EIF5B, EML3, ENPP1,
EPHA3, ERBB2, ESR1, EYA1, EYA2, FABP1, FABP5, FAM168A, FCGBP, FGF9, FGG, FMO2, FOLR1, FSD1, GALC, GGTLC1, GMPR, GNAS, GNG11, GNLY, GPC3, GTPBP8, HAMP, HAS2, HBD,
HBQ1, HLTF, HOMER1, HOPX, HOXB2, HPRT1, HRH1, ID1, IER5, IFT57, IL11, IL13RA2, IL6R, ISOC1, ITPRID2, JMJD6, KCNJ2, KLRK1, KRAS, LAMA2, LAPTM4B, LBH, LCN2, LGALS3, LMO2,
LRRC17, LTA4H, LY6D, MALL, MBP, ME1, MEP1A, MET, MICAL2, MS4A12, MSX1, MTERF3, MUC16, MYC, MYL12B, MYL4, NBPF10, NCAM1, NECTIN3, NEFH, NEK7, NFKBIB, NOTCH2, NPC2, NR1D2,
NSG1, OLFM4, OLR1, ORM1, PABPC3, PAK6, PCOLCE2, PCP4, PDP1, PEG3, PFN2, PHACTR2, PI3, PKIA, PLAAT1, PLCE1, PLK2, PMEL, PNMA1, POLR2I, PPA1, PPP2R2B, PPP2R5E, PRDX6, PRKD3,
PSMD4, PTGDS, PTN, PTP4A2, PTX3, RAI14, RAP2A, RASA1, RBM3, REEP1, RHOBTB3, RPS4Y1, RUNX3, S100A10, S100A11, S100A6, SALL1, SCGB2A1, SCPEP1, SERPINA1, SGPL1, SIRT3, SLC16A6, SLC20A1, SLC26A3,
SLC27A3, SLC27A6, SLC34A2, SLC35G2, SLC47A1, SLC67A1, SLC7A5, SLPI, SPINK1, SPINK2, SPINK5, SPOCK2, ST3GAL5, STAG2, SUPV3L1, SUV39H1, SYT11, TALDO1, TAX1BP3, TBCB, TENM3, TFAM, TFPI2, TGM1, TM4SF1,
TMEM255A, TNNC1, TPPP3, TRIM36, TRIM58, TSPAN5, TUBA4A, TUBB4B, TXN, TXNDC9, UBE3B, UCHL1, UGT2B17, WBP4, XK, XYLT1, YWHAB, ZBED2, ZBTB43, ZEB2, ZG16, ZIC1, ZNF148
